Organism: Homo sapiens
Source: Enrichr library LINCS L1000 Chem Pert
Set type: genes differentially expressed after treatment with a drug or compound
Resource: https://clue.io/

Up-regulated or higher (45):
AASS, AFG3L2, AKAP9, ALDOB, ANKRD12, APMAP, ARHGAP35, ATP6V0E1, AVP, B3GALT2, BNC2, CACFD1, CALY, CCR3, CD81, CDHR1, CHN2, CLN3, CLN5, COCH, CRB1, CYCS, DICER1, DSG2, DTNA,
FBXO24, FN1, GOLGB1, HAVCR1, HTR3A, IFNA2, IGHM, KCNJ12, LOXL1, MELK, PCMT1, PTK2B, SMYD3, SNHG20, ZSCAN5A, ZSWIM1, ZWILCH, ZWINT, ZXDB, ZXDC

Down-regulated or lower (29):
- NPM1 (nucleophosmin 1)
- CLASP2 (cytoplasmic linker associated protein 2)
- APOC4 (apolipoprotein C4)
- ATP8B2 (ATPase phospholipid transporting 8B2)
- BRCA2 (BRCA2 DNA repair associated)
- CEP104 (centrosomal protein 104)
- TRAM2 (translocation associated membrane protein 2)
- NUS1P3 (NUS1 pseudogene 3)
- ALDH6A1 (aldehyde dehydrogenase 6 family member A1)
- AP1M2 (adaptor related protein complex 1 subunit mu 2)
- CCL5 (C-C motif chemokine ligand 5)
- SMC3 (structural maintenance of chromosomes 3)
- FH (fumarate hydratase)
- ABCG1 (ATP binding cassette subfamily G member 1)
- DNAJC9 (DnaJ heat shock protein family (Hsp40) member C9)
- AIF1 (allograft inflammatory factor 1)
- EED (embryonic ectoderm development)
- CEP85 (centrosomal protein 85)
- ACSBG1 (acyl-CoA synthetase bubblegum family member 1)
- CDC14B (cell division cycle 14B)
- IL1R1 (interleukin 1 receptor type 1)
- ARTN (artemin)
- APOD (apolipoprotein D)
- FEZ2 (fasciculation and elongation protein zeta 2)
- RECK (reversion inducing cysteine rich protein with kazal motifs)
- FKBP4 (FKBP prolyl isomerase 4)
- DNAH6 (dynein axonemal heavy chain 6)
- PLXND1 (plexin D1)
- FCER1G (Fc epsilon receptor Ig)

Set: CPC004 HEPG2 6H-na-tosyl-phe chloromethyl ketone-10.0
